Set: TSEN2
Species: Homo sapiens
Database: Harmonizome dataset CM4AI KOLF21J CRISPRi Gene Perturbation Atlas
Description: TSEN2 tRNA splicing endonuclease subunit. This gene encodes one of the subunits of the tRNA splicing endonuclease. This endonuclease catalyzes the first step in RNA splicing which is the removal of introns. Mutations in this gene have been associated with pontocerebellar hypoplasia type 2. A pseudogene has been identified on chromosome 4. Multiple transcript variants encoding different isoforms have been found for this gene.[provided by RefSeq, Feb 2009] (NCBI Entrez Gene Database, 80746)
Set type: gene perturbation
Association: gene-gene perturbation associations by differential expression of gene A following perturbation of gene B
Measurement: gene expression by RNA-seq

Increased expression (266):
ZNF436, SLC6A1, SLC6A3, SLC5A2, A4GALT, ADGRE3, IZUMO3, SLC16A11, ZEB2, OSGIN1, MICALL2, NME5, CACNG5, EQTN, LAX1, IZUMO4, NCAN, SMPDL3A, FPR3, FPR2, ARHGDIB, NRN1, COL19A1, HLF, LILRA6,
MYBPHL, CHADL, MTTP, ARHGAP36, SLC16A8, PFDN4, CCDC38, FOXJ1, SH2D6, GNRHR, B3GNT9, B3GNT4, IL2RB, ADH6, HLA-DPA1, HMX2, CFAP54, TMEM217, GSG1, RSPO1, MUSK, ASPG, GYPB, C19orf67, ARHGEF15,
C11orf87, POSTN, LY6G6F, ARSI, CA7, GADL1, CAMK1G, PTPRC, LOC124906892, CCDC198, CCN3, TTLL13, STYXL2, NFIX, ELFN2, BGN, C2orf72, ACER1, BCAN, TMPRSS6, KLB, GNG5B, CCDC194, LOC107986837, SPMIP11,
SPMIP10, CIROZ, OR56B2, TEKTL1, TEX53, THSD8, EXOC1L, ANKRD42-DT, LINC02560, C19orf85, PAPOLB, ACTL6B, RAB36, HSPB6, MYH13, ZNF572, NPNT, CXCL14, TMEM236, ULBP1, CKM, CD48, THPO, LCAT, IRF8,
PRR4, GJD2, SPATA25, GATA6, OR7D2, SLC22A8, TUBA4B, CDKL4, HNF1B, LTB, IL16, MMD2, GDF7, SAMD15, CCDC17, CCDC87, MFSD6L, GLOD5, TBC1D10C, PRM1, HUS1B, TRIM50, PCDHGA4, HCK, RASGRP4,
BCO1, COL17A1, SSC5D, CXCR5, CLRN2, AQP4, CT55, CASS4, STAB1, RPA4, NACA2, KCNK7, RSAD2, NIM1K, APLNR, UBQLNL, BTNL8, SCARF1, ZCCHC18, SLC38A3, LHX2, BCL2L15, TMPPE, GPHA2, TRIM7,
DEFB135, PLA2G2A, MB, PSMB2, GOLGA8R, ADGRD1, GPR68, NT5C1B, PDZRN4, ZNF843, EPHA10, PTPN20, ABCB5, APOBEC2, FGR, CRYBA1, RASL11A, PLD6, IP6K3, UPK1B, TMEM150B, MAGEB17, LPAR5, SLITRK3, OPN1SW,
CPTP, GLT6D1, NOS3, PADI3, ICAM4, FOXP3, OTX1, DCST2, MMP12, C9orf50, SNTN, FZD9, TCN1, PSTPIP1, ST8SIA4, TMEM86A, KIF19, PDCD1, ZNF774, ADAMTS18, TMIGD3, RP1, MICOS13, MMP26, WDHD1,
ZNF707, B9D2, ANKRA2, CERS3, SIT1, FABP3, ABHD17B, GPBP1L1, ZNF112, SPINK2, DRC3, HIPK4, CENPT, PPIC, GOLM1, PARD6A, SCAI, HARBI1, KLHL32, IGFBP7, KLHL5, INHA, TRIM59, IFT140, TMEM63A,
RAB27A, TSNAX, C1GALT1C1, LRRC58, TYW1B, PYDC1, AHCTF1, ERVK3-1, LIMD2, ASTN1, SNX18, CGN, MPI, UQCRC2, MED23, PTCH1, NAPG, MRPS15, NENF, ZNF805, NBPF11, LAPTM4B, MXD4, NIPSNAP2, COL28A1,
SNAPC1, GABRQ, C2orf81, CDAN1, STK25, TALDO1, ZSCAN23, LRRC2, KLF7, NFS1, TTLL7, PAIP2, UTP18, DLGAP5, TMEM35B, CREG1

Decreased expression (125):
AQP5 CTSK SPAG1 ID4 ALKBH5 CEACAM1 SCTR SLC52A1 PPP1R3F EEF1A2 CFLAR KRABD3 DENND2C U2AF1L4 H2AC13 IKBKE SMIM7 ADM5 DIABLO GRHL3 COL7A1 NGFR ALDH1L1 KCNH6 IL18BP
ARHGEF25 SERF1A EPHX4 SLC16A3 ALX1 BLOC1S3 BMP8A PKP3 MTNR1B TERB1 CACNA1F PLAC8 CPXM1 ZNF70 RASGRP3 SPAG4 RBM46 ACTA2 IL21R SEMA3B TGFBR3L HFE RADX CLDN1 IBA57
RABL2A HAUS6 DACH1 UVRAG TSPAN14 SPATA24 CTHRC1 LRP12 BNIP2 PELI3 ARSD IL1RAPL2 HCN4 AFF3 VPS18 MSH3 PDK1 ANKRD6 SNCB ZNF546 PRR5 ZBED8 HSPA12B PPP1R18 NUP62CL
NUDT12 PSMB4 ST6GAL1 DYRK3 CHCHD3 AQP11 WFDC3 ENPP4 IL13RA1 TRMT10A ERMAP FXYD5 PLAC8L1 ACP5 TMC5 PFDN6 AZIN1 YOD1 PDLIM3 GLP1R ZDHHC23 H3C8 GABPA MRM2 GPBP1
SRA1 ZC3H7A HMGB1 MMP2 ANP32E SAP30 CEP112 SNRNP48 KDM5C RAB1B KRABD4 MEF2C YIPF4 VPS52 ATP6V0A2 PAQR5 GPI WDR35 ZNF233 LZTFL1 ANKRD45 IQCB1 SLC3A1 ELFN1 H1-1
